Organism: Homo sapiens
Source: Enrichr library L1000 Kinase and GPCR Perturbations
Set type: genes differentially expressed after knockdown, knockout, mutation or overexpression of the named gene
Resource: https://clue.io/

Up-regulated or higher (300):
AAK1, ABCD4, ABHD4, ABHD8, ABI2, ABL2, ACADVL, ACBD4, ADAMTS8, ADCYAP1R1, ADRA1B, ADRB2, AGO4, AGTR2, AMBRA1, ANGPT4, ANKRD55, AQP2, ARHGEF17, ARHGEF26, ASPHD1, ASTE1, ATP2B3, AVPR1B, AVPR2,
BCL2L10, BCL2L13, BCO1, BFSP1, BICDL1, BOK, BTN2A1, BTN2A2, BTN2A3P, CACNA1G, CARD9, CBARP, CCDC106, CCDC40, CD180, CD1A, CD4, CDC14A, CDK13, CDKL5, CDX4, CFAP74, CHD8, CHD9, CHRNA4,
CHRNA6, CLCN7, CLSTN3, CNNM1, CNOT4, COL4A3, CPLANE2, CRACDL, CRX, CRYGC, DBP, DBT, DDX28, DDX47, DNAJB12, EFCAB6, EFR3B, ELOVL5, EMC9, EP300, ERBB3, ESPN, ETV3, EVI5, EXTL1,
F2RL3, FAM120A, FAM182B, FARP2, FBXL18, FBXO24, FBXW10B, FLJ13224, FOXD2, FRS3, FXYD7, GALR1, GGA2, GLRA1, GOLGB1, GPR135, GPR32, GPR6, GREB1L, H2BC14, H2BC15, H3-4, H4C13, H4C4, H4C7,
HABP4, HCRT, HFE, HLA-DRB6, HMCES, HOXD9, HTR6, ICOS, IKBKE, IRGC, JRK, KCNA2, KCNA4, KCNC2, KCND1, KCNIP2, KCNJ4, KLHL36, KRT33A, L3MBTL1, LCMT2, LDLRAD4, LILRA1, LIMK1, LINC01711,
LOC399904, LOC400084, LOC440792, LY6G6E, MAML3, MAPK8IP2, MCF2L-AS1, MED9, MGAT3, MIR600HG, MKRN7P, MLLT1, MLLT10, MMP17, MOGAT2, MPV17, MRPL41, MRPS18C, MTHFR, MYBPC3, MYCNOS, MYEF2, MYH13, MYO10, MYO7B,
NAA60, NBR2, NDUFB4, NDUFS3, NEU2, NEU3, NOP14-AS1, NPAS1, NPAT, NPFFR1, NPHS1, NPHS2, NR3C1, NR5A1, NRIP2, NTN3, NUDT13, OPN1SW, OPRL1, OSBPL10, OSGIN1, OSGIN2, PAX3, PCDHA10, PCDHA2,
PCDHGA11, PCDHGA3, PCF11, PDE10A, PDX1, PHAF1, PHKB, PIK3CB, PIN1P1, PKD2L2, PLA2G2E, PLA2G3, POLDIP3, POU3F4, POU6F1, PPP1R10, PPP1R37, PQBP1, PRDM8, PRKAG2, PRORP, PRSS23, PRX, PSPN, PTCD1,
PTH1R, PTPRS, PYCR3, PYGO1, RAB40C, RAB7A, RAI14, RBBP9, RBFA, RBM26, RBM5, RBMS2, RECQL5, RGS9, RHBDL1, RHEB, RNF40, RPS24, RPS28, RREB1, RRN3, RXFP3, RXRB, SARS1, SCARB1,
SCFD1, SCLY, SCN2B, SCNN1G, SERGEF, SIAH1, SLC16A8, SLC18A3, SLC38A2, SLC5A4, SLC66A3, SLC7A5, SMAD6, SMARCA4, SMIM2, SNAPC5, SNORA21, SNTB2, SNX1, SOX1, SPG21, SPN, SQSTM1, SSB, SSX5,
ST3GAL5, ST8SIA2, STK38, STMN3, SUPT20H, SUPT7L, TAP2, TBC1D22A, TBC1D8, TBX1, TBX2, TEX28, THAP4, THTPA, TKFC, TLX2, TNFRSF4, TOP3A, TP53BP1, TPSG1, TRAM2, TRIM26, TRIM33, TSPAN9, TSR3,
TTC12, TTC23, TTLL3, TULP1, TXNRD1, UBA7, UNKL, USP2, WDR5B, WRNIP1, XYLB, ZBTB14, ZBTB7A, ZC2HC1C, ZMYM4, ZNF174, ZNF205-AS1, ZNF234, ZNF384, ZNF442, ZNF467, ZNF771, ZNRF4, ZP2, ZSWIM1

Down-regulated or lower (300):
ZNF35, HAUS5, CEP72, NPY2R, PRKACG, CAPN11, LINC00474, MINDY2, ZNF493, WDR55, BMP10, TCEA2, GMEB1, SNX16, GP5, KIF21B, FAM149B1, CASC3, PDE6C, RHO, DOHH, GABRG3, WDTC1, PSMB1, LOC100131825,
TROAP, IL12A, CDY1, LARP7, AMELX, TNNI3K, CRYBB3, SLC6A13, GCM2, H4C6, ANAPC10, PAPOLB, IFNA7, CLCN1, VPS50, TTLL5, ERAP1, HR, DHX58, KEL, FSTL4, RHD, NKX6-1, DKFZP434C153, RPL7,
PPP1R3A, IL5RA, ANKH, ADD2, BUB1, HEMK2, MED14, ATP2C2, HCFC2, RPL18, ALOXE3, SYNPO2L, PIP5K1B, NCBP1, CDCA8, ACKR5, NAA80, CEP43, STMN1, HARS1, FOXE3, FUT9, LOC100131298, PSMD4, MTMR7,
TBX6, ZNF81, TAF7L, CCDC25, CCDC71, DNA2, ABCD2, DPY19L2P2, TNK2, PARP1, CDKL3, BRCA1, TMOD2, RARS2, LOC100287483, LOC100127886, WRN, CCDC57, PCSK6, GABARAPL3, TNMD, FKBP4, MS4A5, PSMD14, ZFPL1,
DHODH, NOS1, EXOSC7, AHI1, CCZ1, KRT37, CHAF1A, RAD54L, EXT1, TUBG1, BMP8B, CRADD, METTL25B, PIDD1, DDX49, IFNA21, CRCP, GOLT1B, RAD51, OVOL2, SH2D3C, OR1E1, IFNA5, ATXN3, CDK7,
PLK4, DHX34, TRAIP, CD44, METTL2B, RAVER2, IQCC, CD8B, SEL1L, ECH1, TMSB10, UCHL5, PDCD11, LCOR, CEP152, MTHFD2L, TRGV5, CGGBP1, PRPS1L1, MCM4, CRHR2, CEACAM3, ZNF749, SYCE1L, PDE4DIP,
DUSP26, TRMT61B, FASTKD2, TIMM8A, MAPRE3, RAB28, C1orf159, BTRC, MRPL39, SMYD5, LGALS4, HEXA-AS1, HNRNPA3P1, VIM, TMC7, UCP3, TNKS, CANT1, FCGR1A, FIRRM, IL36R, TNFRSF9, MTMR8, SLCO1A2, SUV39H2,
ASF1B, TUBA3C, SNRNP200, JPH2, CINP, HTT, LOC57399, OR3A2, TSBP1, CYLC1, TRPC5, PTPN21, TSR1, OR2J2, GRM8, APOBEC3G, TRIP13, BIRC5, SELL, RAD54L2, SPDEF, RPL9, TMEM242, HIF1A, BUD31,
MKRN3, GPX5, PRKDC, CEP131, CYP7B1, WDR4, PIWIL1, LOC729799, MCM10, RPS3A, TCOF1, C5AR2, CDC6, FOXN2, TSPAN2, MDC1, KIF15, BTC, NYX, TMEM151B, TREX2, GOSR2, KIR2DL1, IER3, VPS53,
ZNF574, KEAP1, TEDAR, ADGRE3, GCN1, NUDT7, B3GALT1, NT5M, MORC1, IL26, DMC1, VAMP4, CRYBA4, RFC4, KRT23, MRPL9, NAA11, SGK2, RPS6KA6, MRPL13, KIF18B, SEC24D, RECQL4, MGAT4B, PVT1,
NCOA2, CDC25A, SUZ12, KPLCE, RBM34, POU2F1, WDR25, GLRA3, IL22, RGS2, IHH, BARX2, DTYMK, MLL4, RGSL1, SYNJ2, ADAM2, IL33R, GEMIN7, SPTBN4, LRTM1, TRIM58, FAM224A, B3GNT3, NOP14,
MKI67, IL12B, ZKSCAN5, PUF60, AP4E1, ESPL1, KLRA1P, CD5L, NUP160, RORB, TNIP3, RDH8, ZBTB7B, CCDC134, GPATCH4, ADGRG3, MRM3, APBA1, TEX12, GNAT3, PA2G4, POLE, ZNF282, TUBB6, MED31

Gene set: SCYL3 knockdown 96h HCC515
